# Dihydroobliquin

Organism: Homo sapiens
Source: Enrichr library LINCS L1000 Chem Pert Consensus Sigs
Set type: genes differentially expressed after treatment with a drug or compound
Resource: https://maayanlab.cloud/sigcom-lincs/#/Download

Up-regulated or higher (246):
A2M, ACTA1, ACTB, ADAMTS1, ADH5, ADI1, ADSL, AGPAT5, AK1, AMD1, AMPD1, ANGPT1, AP1S2, APOBEC3B, AREG, ARHGAP15, ARL6IP5, ARMCX3, ARMCX6, ATP10B, ATP7A, ATP8B1, BAX, BCAS2, BTBD3,
CADM1, CCL19, CCNH, CCP110, CCT2, CCT6A, CD52, CD59, CD69, CELF2, CGA, CHEK1, CKS2, CREB1, CRYAB, CSE1L, CSRP2, CTSS, CXCL12, CXCL13, CXCL14, CYP2J2, DCLRE1C, DDAH1, DEPTOR,
DLC1, DLK1, DNASE1L3, DPM1, DYRK3, ECM1, EEF1E1, EFNB2, EIF2S3, EIF5, EIF5A, ELF5, ELN, ENO3, EXPH5, FAM13A, FAR2, FBLN5, FHL1, FRZB, FXYD1, GGCT, GGH, GLIPR1, GMNN,
GNG11, GPNMB, GREM1, GUCY1A1, GZMK, HACD1, HAUS3, HDAC9, HERC6, HEY1, HIRA, HLA-DQA1, HOPX, HPCAL1, HPGD, HPRT1, HSPB6, HSPB7, ID1, IDO1, IER5, IFI27, IFI44L, IFI6, IKBKE,
IKZF1, IL13RA2, IL7R, ISG15, ITGA6, ITGA8, JCHAIN, JMJD6, KPNA2, LAP3, LDB3, LDHB, LGALS3BP, LMNB2, LPAR1, LPL, LSM5, LTBP1, LXN, MAD2L1, MAGEA3, MAGEA6, MAP7, MB, MBP,
MEF2C, MFAP2, MFAP4, MGLL, MLF1, MOAP1, MOXD1, MRPL40, MS4A1, MXRA7, MYBL1, MYBPC1, MYL1, MYL2, NANS, NCALD, NGRN, NPDC1, NPR3, NRIP3, NVL, ODC1, P2RX5, PADI2, PAICS,
PCDH9, PCOLCE, PDE4DIP, PDLIM3, PFDN4, PFN2, PIK3CA, PIP5K1B, PLAC8, PLAGL1, PLCB4, PLPP2, PLS3, PLXNC1, POLE3, POSTN, PPP3CA, PRKACB, PRKCQ, PRODH, PROM1, PRPF4, PRR16, PRUNE2, PSMB8,
PSMD10, PTN, PWP1, PYGM, R3HDM4, RAD23B, RANBP1, RC3H2, RETREG1, RFTN1, RHOBTB3, RNFT1, ROPN1B, RPIA, RPS4Y1, RPS6KA5, SCGB1A1, SEL1L3, SLC16A1, SLC27A2, SLC2A4RG, SLC35A3, SLC38A1, SLC39A8, SLC4A4,
SLC6A15, SLC6A8, SLC7A5, SLN, SMS, SMURF2, SP100, SPIN1, SPINK2, SPINK5, SPRY2, SRC, SRPX, STAP1, STX1A, SYNC, SYNE1, TAGLN2, TCTA, TFF3, TFPI2, TIMM13, TIPRL, TMEM14B, TMEM47,
TNNC1, TOMM22, TPRKB, TRAF5, TSLIG3A, TSPYL5, TXNDC9, UBA6, VCAM1, VIM, WFDC1, WIPI1, WSB2, XYLT1, YIPF5, YWHAH, ZBTB38, ZIC1, ZNF652, ZSCAN18, ZWILCH

Down-regulated or lower (247):
ABCC3, ABLIM1, ACACA, ACKR3, ACOT9, ACSF2, ACSL1, ACSL4, AFF1, AHNAK, AKR1B10, ALDH1A2, ALDH2, ALDH3A2, ALG8, ALOX5, AMDHD2, AMOTL2, ANXA11, ANXA2, ANXA5, APBB2, AQP3, ARHGEF3, ASS1,
ATP6V0E1, ATP6V1B1, ATP9B, AZU1, BCL6, BLVRB, BTG2, C5AR1, CAPN2, CASP10, CCL4, CD40, CD93, CDA, CDC42EP4, CFD, CHI3L1, CHST15, CLEC11A, CLEC5A, CLGN, COL11A1, COL18A1, COLEC12, CPSF1,
CRABP2, CRIP1, CST1, CST3, CST6, CSTB, CTSH, CX3CR1, CXCL1, CXCL2, CXCL5, CXCL8, CYP1B1, DACH1, DEFB1, DGAT1, DHCR24, DMXL2, DNM1, DPP4, ELANE, EMP2, EMP3, EPHX1, F13A1,
FADS1, FADS2, FBXO11, FCGBP, FGL2, FGR, FOSL2, FRAT1, GABRE, GATM, GBP2, GJA1, GNG5, GNS, GPATCH8, GPRC5C, GRAMD1C, GRHPR, HBB, HIGD2A, HMGCS1, HOXB6, HSPA6, IL10RA, IL1RN,
INAVA, INSIG1, IRS2, KAZN, KCTD12, KLK5, KLK6, KLK7, KLK8, KRT14, KRT15, KYNU, LASP1, LCN2, LGR4, LIPG, LPCAT1, LRP10, LRP4, LRRC15, LYPD1, MAFB, MNDA, MPPED2, MSLN,
MSMO1, MTUS1, MYOF, MYRF, NAMPT, NCF2, NDRG1, NDUFB4, NDUFS8, NINL, NPTX2, NSDHL, NSG1, NUSAP1, OLFML3, ORMDL2, OSR2, PAK1, PARP4, PBX3, PCCB, PCGF2, PDZK1, PDZK1IP1, PEG3,
PGAM1, PGD, PI3, PIEZO1, PIK3CB, PKP2, PKP4, PLA2G2A, PLEK, PLK2, PLPPR1, PNISR, PODXL, PSAP, PSMD2, PTPRE, QPRT, RAB4A, RAI2, RALBP1, RARRES1, RARRES2, RBM47, RBP1, REG1A,
REG1B, RESF1, RGCC, RNASE2, RNF44, S100A10, S100A7, S100A8, S100A9, S100P, SCD, SCGB2A2, SCN3A, SCNN1A, SCPEP1, SERPINA3, SERPINB2, SERPINB3, SERPINB4, SERPING1, SGPL1, SHB, SHTN1, SIDT2, SLC11A1,
SLC16A5, SLC1A1, SLC23A2, SLC7A7, SLPI, SMAD6, SMARCD3, SMCO4, SNX10, SORD, SPR, SPRED2, SPRY1, SRRM2, ST3GAL5, ST6GAL1, STAR, STIMATE, TCIRG1, TCN1, TIMM17B, TIMM22, TIMP3, TLR4, TM9SF3,
TMEM100, TNF, TNFAIP2, TNFSF9, TNNT1, TPP1, TYMP, UBA1, UBR4, UCP2, VAPA, VAT1, VCAN, VEGFA, VPS28, WBP1L, WDR7, WDTC1, WNT4, WT1, ZFP36L1, ZNF518A
